BRD-K70714754_-666_MCF7_24.0_h_10.0_um
Homo sapiens, Harmonizome dataset LINCS L1000 CMAP Signatures of Differentially Expressed Genes for Small Molecules

Set type: small molecule perturbation
Association: gene-small molecule associations by differential expression of gene following small molecule perturbation
Measurement: gene expression by L1000 assay

Increased expression (26):
1060P11.3, ADM, CAPN2, CAV1, COLEC12, DDIT4, FN1, GADD45A, GLUL, H1-2, H2BC21, H2BC8, HMOX1, MT1E, NEB, NUPR1, S100A8, SAT1, SCD5, TAGLN, TMSB15A, TPM1, TPM2, TPSAB1, TRD,
TRDV3

Decreased expression (32):
CCNE2, RFC2, TACSTD2, UGCG, HSPA8, CDCA4, MKI67, CDK1, KIF2C, HPRT1, LAPTM4B, TOP2A, NOLC1, MAD2L1, CDC25A, DTL, RRM2, USP1, TYMS, NBN, PCNA, ASCL1, MET, CCNA2, PLK1,
UBE2C, PUF60, AKR7A2, PPIF, TFPI2, H2AX, MBP
